# BC-38-UW37_0.01uM

Organism: Homo sapiens
Source: Harmonizome dataset NIBR DRUG-seq U2OS MoA Box Gene Expression Profiles
Set type: drug perturbation
Association: gene-drug perturbation associations by differential expression of gene following drug perturbation
Measurement: gene expression by RNA-seq

Dose=0.01uM, Tyrosine, Tyrosine hydroxylase inhibitor targeting TH (Novartis, 6057)

Increased expression (2):
PPDPF, TNNT1

Decreased expression (6):
- ARID5A (AT-rich interaction domain 5A)
- FOXO6 (forkhead box O6)
- RRAD (RRAD, Ras related glycolysis inhibitor and calcium channel regulator)
- PIM3 (Pim-3 proto-oncogene, serine/threonine kinase)
- SRSF4 (serine and arginine rich splicing factor 4)
- GLG1 (golgi glycoprotein 1)

Link: https://pubchem.ncbi.nlm.nih.gov/compound/6057
